Gene set: Temsirolimus_LS 180
Species: Homo sapiens
Database: Harmonizome dataset Tahoe Therapeutics Tahoe 100M Perturbation Atlas
Description: Temsirolimus perturbation in LS 180 cell line (Tahoe Therapeutics)
Set type: drug perturbation
Association: gene-drug perturbation associations by differential expression of gene following drug perturbation
Measurement: gene expression by RNA-seq

Increased expression (100):
MUC6 RPL3 VEGFA HSP90B1 EEF2 FTH1 SLC2A1 LOC112694756 HNRNPA1 HSPA8 KRT8 P4HB MYH9 EEF1A1 RBPJ MUC5AC HSP90AB1 SRRM2 EIF4B FAT1 MGAT5 DSPP AKAP9 GAREM1 TMF1
APLP2 FHIP1A PLEC COPA LGR4 HYOU1 MUC5B FAM13A DNM2 CALR RNF145 ABHD2 RPL4 FOSB POTEF KDM6A ANXA1 GOLGA4 HSPA9 PCBP2 NUMA1 ZNF91 EIF4G1 PTEN TPM3
NDRG1 RBCK1 CLCN3 UGCG FOS RELCH KTN1 EEF1G NCOR2 MED13L GPCPD1 NEDD9 PHLDA1 ERBIN CLDN7 RPL21 ZNF292 CASZ1 KDM5B HILPDA SLK ZFP36 RPS18 SF3A1 ADAM17
DIAPH1 DPY19L1 NUP58 PPARD PKM CALB1 PER2 UBA6 RPS26 SEL1L MLF1 TNIP1 PRPF8 CDK2AP2 RAB6A UNC13B LMO7 GSE1 ELF3 PPP1R15A ARHGDIA ITPR3 GATA6 RAPGEF2 POLR2B

Decreased expression (100):
PTMA ATP1B1 NPSR1 TPT1 GAPDH TMSB10 CD55 NALF1 ALCAM ANXA2 VCL ACTG1 GMDS EPCAM RPS24 GPHN HSP90AA1 S100A6 ONECUT3 RPS6 IER3 RPLP1 KLF5 RPL35A RPL34
RPL9 TPM4 FLNB CADPS SLC7A11 PATJ ARHGAP5 RPL26 AGAP1 RPL12 ANTXR2 SLC35F3 GCC2 CCND1 CALM1 PTPRK PGK1 HNRNPA2B1 RPS8 NFIA SLC12A2 RPS27A CD44 AHNAK EXT1
PDE4D SCD APBB2 RPS3 SLCO1B3 LDHA ARHGAP32 RPL11 RPLP0 ARL6IP1 GRIN2B YWHAZ FHIT RPL31 BZW1 YWHAE RPL37A RAB10 POF1B FERMT1 DLGAP1 PRELID2 MAML3 SMYD3 SERPINE2
ZFP36L2 RPS25 S100A10 LOC102724023 CEMIP RPL7A B2M ITGB1 ITGA6 LRRFIP1 MYL12A PALLD VDAC1 BAZ2B RPS29 PKP2 PSD3 HDAC2 GREB1L RPL36 MYO1E FRMD5 RPS19 DDX5 RACK1
